# CRCGN015_MCF10A.WT.HP_24H:K12

Organism: Homo sapiens
Source: Harmonizome dataset Carcinogenome Chemical Perturbation Carcinogenicity Signatures
Set type: small molecule perturbation
Association: gene-small molecule perturbation associations by differential expression of gene following small molecule perturbation
Measurement: gene expression by L1000 assay

wortmannin 1.11 um perturbation at 24 h in MCF10A.WT.HP (Carcinogenome)

Increased expression (61):
TBX2, HOXA5, ST6GALNAC2, PDLIM1, NRIP1, UGDH, NUDT9, CNRIP1, AGR2, SCCPDH, FGFR4, DUSP11, IQGAP1, VAT1, SNAP25, E2F2, FHL2, RAB4A, SMAD3, MOK, DNAJB1, PLK2, TUBB6, LGI1, ID3,
MYC, TSGA10, TAC1, ECH1, ID2, HSPA1A, POLD4, HELLS, ADH6, PRPSAP1, PGLS, IMPDH2, SCG3, GATD3, IL1B, CLDN10, MSRA, NR1H2, RPL10L, ZNF548, QARS1, SCGN, FBXO31, YIF1B, IGBP1,
MVP, HMOX1, SIRT3, RABAC1, BRCA1, HOXA4, GRN, CST1, HOXA6, TTPA, PYGL

Decreased expression (68):
ADI1 ITGAE GOLT1B YME1L1 DHRS7 DERA CDK4 CCNB2 GLRX LBR MSN TRIB3 SRFBP1 CD320 DHX29 P2RX5 SMNDC1 WAC CISD1 GDF15 MLLT11 PSMD2 PDSS1 RNFT1-DT GTF2A2
MTERF3 RINT1 AZIN2 DERL2 ELP5 TAF11 PSMB6 RAD51C DDX47 MARS1 CD2 PSRC1 HSPA14 NLRP2B STAM SMIM10L1 CDK5RAP1 PLOD1 PYROXD1 KLHL9 TLK2 HACD3 VBP1 NCAPD2 FBN1
CKS1B OXSR1 TMEM126B UBL5 FAIM BCAP29 NAXD CLPX CD58 PRKAA1 INSIG1 SAR1B CYCS MEIS2 CEBPG ABITRAM ELOC SYNE3
